# BD-74-LH52_10uM

Organism: Homo sapiens
Source: Harmonizome dataset NIBR DRUG-seq U2OS MoA Box Gene Expression Profiles
Set type: drug perturbation
Association: gene-drug perturbation associations by differential expression of gene following drug perturbation
Measurement: gene expression by RNA-seq

Dose=10uM, 1,1,1,3,3,3-Hexafluoropropan-2-yl 3-(1-phenylpyrazol-3-yl)azetidine-1-carboxylate targeting MGLL (Novartis, 137635585)

Increased expression (1):
CD300A

Decreased expression (2):
C15orf61, DIDO1

Link: https://pubchem.ncbi.nlm.nih.gov/compound/137635585
